# Tet affecting somatic mutations cancer, PMC4308928 (Table2)

Organism: Homo sapiens
Source: Enrichr library Table Mining of CRISPR Studies
Set type: hits from tables of published CRISPR screens

Genes (14):
- CXXC4 (CXXC finger protein 4)
- DNMT1 (DNA methyltransferase 1)
- DNMT3A (DNA methyltransferase 3 alpha)
- IDH1 (isocitrate dehydrogenase (NADP(+)) 1)
- IDH2 (isocitrate dehydrogenase (NADP(+)) 2)
- MBD1 (methyl-CpG binding domain protein 1)
- MBD4 (methyl-CpG binding domain 4, DNA glycosylase)
- OGT (O-linked N-acetylglucosamine (GlcNAc) transferase)
- SDHB (succinate dehydrogenase complex iron sulfur subunit B)
- TDG (thymine DNA glycosylase)
- TET1 (tet methylcytosine dioxygenase 1)
- TET2 (tet methylcytosine dioxygenase 2)
- TET3 (tet methylcytosine dioxygenase 3)
- UHRF1 (ubiquitin like with PHD and ring finger domains 1)

Study: PMC4308928
